Set: BC-51-ME52_10uM
Species: Homo sapiens
Database: Harmonizome dataset NIBR DRUG-seq U2OS MoA Box Gene Expression Profiles
Description: Dose=10uM, 3,3'-Diindolylmethane, Indoleamine 2,3-dioxygenase Inhibitors;Androgen Receptor Antagonists;Aryl Hydrocarbon Receptor (AhR) Agonists targeting AHR, AR, IDO1 (Novartis, 3071)
Link: https://pubchem.ncbi.nlm.nih.gov/compound/3071
Set type: drug perturbation
Association: gene-drug perturbation associations by differential expression of gene following drug perturbation
Measurement: gene expression by RNA-seq

Increased expression (37):
- TMSB10 (thymosin beta 10)
- RPS21 (ribosomal protein S21)
- GAPDH (glyceraldehyde-3-phosphate dehydrogenase)
- RPL18 (ribosomal protein L18)
- RPS10 (ribosomal protein S10)
- RPL37 (ribosomal protein L37)
- RPS29 (ribosomal protein S29)
- RPS27 (ribosomal protein S27)
- FES (FES proto-oncogene, tyrosine kinase)
- PHPT1 (phosphohistidine phosphatase 1)
- RPLP1 (ribosomal protein lateral stalk subunit P1)
- RPS15 (ribosomal protein S15)
- RPL18A (ribosomal protein L18a)
- RPL13A (ribosomal protein L13a)
- FAU (FAU ubiquitin like and ribosomal protein S30 fusion)
- RPL36 (ribosomal protein L36)
- UQCRQ (ubiquinol-cytochrome c reductase complex III subunit VII)
- RPL28 (ribosomal protein L28)
- RPS19 (ribosomal protein S19)
- TMEM258 (transmembrane protein 258)
- WDR54 (WD repeat domain 54)
- RPL31 (ribosomal protein L31)
- RPS5 (ribosomal protein S5)
- RPL38 (ribosomal protein L38)
- UBA52 (ubiquitin A-52 residue ribosomal protein fusion product 1)
- C19orf33 (chromosome 19 open reading frame 33)
- RPLP2 (ribosomal protein lateral stalk subunit P2)
- RPS16 (ribosomal protein S16)
- RPS17 (ribosomal protein S17)
- RPS3 (ribosomal protein S3)
- ATP5MC1 (ATP synthase membrane subunit c locus 1)
- COX6B1 (cytochrome c oxidase subunit 6B1)
- RPL34 (ribosomal protein L34)
- NME1 (NME/NM23 nucleoside diphosphate kinase 1)
- MTLN (mitoregulin)
- RPS9 (ribosomal protein S9)
- C12orf57 (chromosome 12 open reading frame 57)

Decreased expression (8):
LRRC37B NFKBIA SPG21 RBPJ MYL6 PTMA SMARCA4 MOCS3
